# Arginine Biosynthesis Th17 Autoimmunity GSE141194 1

Organism: Mus musculus
Source: Enrichr library RNAseq Automatic GEO Signatures Mouse
Set type: genes differentially expressed between conditions of a GEO RNA-seq study

Up-regulated or higher (250):
Abca1, Abca7, Abcb1b, AC109138.1, Acad8, Acot1, Adcy6, Adh1, Aff3, Ak1, Akr1b10, Amigo2, Ankrd12, Ap1m2, Apobec1, Arhgap45, Arhgef3, Arhgef5, Arl5c, Arrdc4, As3mt, Ash1l, Bax, Baz2b, Bbc3,
BC035044, Bcl2a1b, Bend4, Birc2, C1ql3, C9orf72, Ca2, Capn3, Carns1, Casp1, Casp3, Cblb, Ccl3, Ccng1, Cd109, Cd160, Cd226, Cd274, Cd80, Cd96, Cdc42bpg, Cdc42se2, Cep162, Cep290, Cep95,
Cmah, Cmpk2, Cmtm7, Cnr2, Col11a2, Cox6b2, Crtam, Csnk1g1, Cspp1, Ctsc, Ctss, Dapk2, Dcaf4, Dcaf6, Dclk1, Ddhd2, Ddias, Dglucy, Dnaaf11, Dnajc15, Dnm3, Dock10, Dsp, Dync2h1, Dzip1,
Enpp5, Epsti1, Ercc5, F13a1, Fam53b, Far2, Fas, Fcrl1, Fpgt, Fyb1, Gadd45b, Gbp4, Gbp6, Gbp9, Glcci1, Glipr1, Gm3005, Gm33707, Gm3739, Gpr174, Gramd1b, Grb10, Grb7, Gsap, Gstt3,
Gucy1a1, Gvin3, Gvin4, H2-DMa, Hebp2, Hip1r, Hmcn2, Hps5, Hsf2, Hspe1, Ifi211, Ifih1, Ikbke, Ikzf2, Il11ra1, Il15, Inka2, Inpp4b, Inpp5f, Insl6, Ipcef1, Irf1, Irf6, Irgm1, Itga2b,
Itga4, Itgae, Itgb8, Jade2, Katna1, Kcnk10, Kif13b, Krit1, Lad1, Ldlrad4, Lgals4, Lgals8, Lrig1, Lrrc28, Lztfl1, Maged2, Mbnl1, Mdk, Mgmt, Mndal, Msc, Mterf1a, Mxd4, Mycl, Ncf2,
Ncoa7, Nebl, Neu1, Nipbl, Nrn1, Nsg2, Oaf, Orc3, Parp8, Patj, Pcbp2, Pcf11, Pde3b, Pde7a, Pdlim5, Phactr2, Phlda3, Pierce1, Pik3r3, Pitpnm1, Plin2, Plxdc2, Psrc1, Rasgef1a, Rbl2,
Rbm43, Rec8, Rev1, Rgs12, Rhod, Rnf169, Rora, Rps3a2, Rrad, S100a6, Scn1b, Septin1, Serpinb6a, Serpinb6b, Serpine2, Serpini1, Sestd1, Sh3bgrl, Shisal2b, Slc20a1, Slc28a2b, Slc43a1, Slc5a3, Smpdl3a, Smpdl3b,
Snrnp200, Sntb1, Sorcs2, Sorl1, Sp140, Spo11, Srek1, St6galnac3, St8sia6, Stap1, Suox, Sytl2, Sytl3, Tank, Tbc1d4, Tdrp, Tef, Polk, Tert, Tet1, Tgtp2, Tlk1, Tlr7, Tmem43, Tmsb15b2,
Tnc, Tnfrsf10b, Tnfsf11, Tnfsf4, Tnfsf8, Tnip3, Trafd1, Trgv1, Trgv2, Trps1, Tspan3, Tubb2a, Tyw5, Ugt1a7c, Unc45b, Usp11, Vcam1, Wls, Xcl1, Zfp654, Zfp820, Zfp994, Zmat3, Zmym5, Zmym6

Down-regulated or lower (250):
Ppp1r3b, Hjurp, Serpinb1a, Lrrc32, Ltb4r1, Milr1, Ccr4, Gngt2, Antkmt, Siah1a, H2ac18, Flywch1, Myo3b, Dpm1, Gls2, H2ac4, Traf6, Mboat2, Cldnd1, Fsd1l, Map3k8, Anxa2, H2bc22, Xdh, Mtmr3,
Pla2g12a, Stard4, Smox, Flot1, Spata24, Ctla2b, Slc16a3, Xxylt1, Ccr5, Ubd, Zranb2, Timp1, Mpnd, Ctla2a, Hemk1, Hmgcs1, Nhs, Itih5, Nemp1, Bnip3, Gbe1, Il23r, Malt1, Tpt1, Me2,
Cmtm6, Leprotl1, 4933430I17Rik, Epcip, Casp6, H2bc4, Treml2, Adpgk, Ndufb11, Epm2a, H2ac7, Slc25a11, Rgcc, Entpd4b, Clybl, Bag5, Tinf2, Rgs1, Ppdpf, Ypel5, Tdrkh, Ankle1, Itpripl1, Rab24, Pxmp4,
Cfap144, Apln, Nfil3, Cdk5, Top2a, H4c2, Amdhd2, Ddx17, Acsl3, Cpe, Sqle, Rexo2, Sdf2l1, Trib3, Zfp473, Pik3cg, Idh1, Ptpn9, H2bc11, Bsg, C1qtnf12, H2ax, Enpp1, Tmem256, St6gal1,
Slamf7, Cdk6, Rad52, Espn, Eif4ebp1, Icos, Serpinf1, Klhl6, Rhoq, Cysltr1, Helb, Diablo, Wdr82, Eri1, H2ac10, Ssr4, Prnp, Pmvk, Kat6b, Adgra3, Hnrnpr, Krtcap2, Slc38a4, Myh11, Dpysl2,
Nabp1, C3, Il4ra, Cmas, Atp8b2, Ero1a, Selenbp1, Atp2b4, Nek1, Clcn3, Anxa4, Lss, Mchr1, Fam162a, Eef2kmt, Mxi1, Il2ra, Aldoa, Pdia4, Acsl4, Insig1, Cyp51, Egln3, Nfx1, Il17f,
Nsmce1, Kptn, Cyb5a, Chd7, Lgals3, Jarid2, Il13ra1, Rragd, Skap2, Entpd4, Galk1, Bmerb1, Vldlr, Il21, Tube1, Ca5b, H2ac13, Nrg4, Fads1, Pigz, Irf4, Castor1, Acly, Tlr5, Adcy4,
Dntt, Gipc1, Cetn4, Tspan5, Acadvl, Sgk1, Cd2, Tmem147, 2610318N02Rik, Dipk2a, Arpc2, Fdps, P4hb, Tiparp, H2bc9, Cntrob, Abhd17b, Chm, Acsl6, H2az1, Gap43, Tanc1, Bmpr1a, Tgm1, Pglyrp2,
Acvrl1, H2bc6, Cd200r1, 1110059E24Rik, Haghl, Atp7b, Surf1, Slc39a8, Sapcd2, Armcx3, Gla, Fbxo17, Fabp5, Ldhd, Pkp2, Xbp1, Dgka, Lonp1, 1600014C10Rik, Alpk2, Rnaseh2c, Arhgef10, Bckdk, Acat2, Cks2,
Usp22, Cdca3, Rnf227, Gstt2, Lzts1, Nphp3, Cxcr1, H2ac21, P4ha2, Pgk1, Tes, Impa2, Bnip3l, Pcx, Arl4c, Fkbp1a, Armcx6, Dnah12, Gpr55, Itga7, Gm11110, Gale, H4c12, Entpd5, Knstrn

Study: GSE141194
